Gene list: BRD-K30106607
Species: Homo sapiens
Database: Harmonizome dataset LINCS L1000 CMAP Chemical Perturbation Consensus Signatures
Set type: small molecule perturbation
Association: gene-small molecule associations by differential expression of gene following small molecule perturbation
Measurement: gene expression by L1000 assay

Increased expression (70):
- FBXO11 (F-box protein 11)
- ZHX2 (zinc fingers and homeoboxes 2)
- TGFBR2 (transforming growth factor beta receptor 2)
- SKIL (SKI like proto-oncogene)
- TBP (TATA-box binding protein)
- RCAN3 (regulator of calcineurin 3)
- CD72 (CD72 molecule)
- CADM4 (cell adhesion molecule 4)
- CPED1 (cadherin like and PC-esterase domain containing 1)
- CLDN8 (claudin 8)
- LYVE1 (lymphatic vessel endothelial hyaluronan receptor 1)
- NCF4 (neutrophil cytosolic factor 4)
- TNFSF18 (TNF superfamily member 18)
- KCNE1 (potassium voltage-gated channel subfamily E regulatory subunit 1)
- MIS18BP1 (MIS18 binding protein 1)
- ZNF749 (zinc finger protein 749)
- CMA1 (chymase 1)
- ZMYM5 (zinc finger MYM-type containing 5)
- IMPACT (impact RWD domain protein)
- SBNO1 (strawberry notch homolog 1)
- NQO2 (N-ribosyldihydronicotinamide:quinone dehydrogenase 2)
- EDDM3A (epididymal protein 3A)
- MANBA (mannosidase beta)
- ATP8B4 (ATPase phospholipid transporting 8B4 (putative))
- DIAPH2 (diaphanous related formin 2)
- H1-3 (H1.3 linker histone, cluster member)
- CCNJ (cyclin J)
- CLIC2 (CLIC family member 2)
- WWP1 (WW domain containing E3 ubiquitin protein ligase 1)
- LALBA (lactalbumin alpha)
- CSN2 (casein beta)
- ARSB (arylsulfatase B)
- RIT1 (Ras like without CAAX 1)
- CSN3 (casein kappa)
- CST7 (cystatin F)
- VPREB3 (V-set pre-B cell surrogate light chain 3)
- MICU2 (mitochondrial calcium uptake 2)
- DNAJB4 (DnaJ heat shock protein family (Hsp40) member B4)
- SPAM1 (sperm adhesion molecule 1)
- CLN5 (CLN5 lysosomal BMP synthase)
- CD81 (CD81 molecule)
- BAG4 (BAG cochaperone 4)
- IL17RB (interleukin 17 receptor B)
- XPO4 (exportin 4)
- MYO5A (myosin VA)
- ZNF780B (zinc finger protein 780B)
- IKZF1 (IKAROS family zinc finger 1)
- ZMYM2 (zinc finger MYM-type containing 2)
- BMX (BMX non-receptor tyrosine kinase)
- PKD2L2 (polycystin 2 like 2, transient receptor potential cation channel)
- NPTN (neuroplastin)
- FUT6 (fucosyltransferase 6)
- LPAR4 (lysophosphatidic acid receptor 4)
- ANKRD55 (ankyrin repeat domain 55)
- COX7A1 (cytochrome c oxidase subunit 7A1)
- ITGB6 (integrin subunit beta 6)
- GPATCH2 (G-patch domain containing 2)
- PCDHA6 (protocadherin alpha 6)
- GRIN2D (glutamate ionotropic receptor NMDA type subunit 2D)
- LINC00588 (long independently transcribed non-coding RNA 588)
- CTBP2 (C-terminal binding protein 2)
- CRYBA1 (crystallin beta A1)
- DAB2 (DAB adaptor protein 2)
- OR2B6 (olfactory receptor family 2 subfamily B member 6)
- FUT3 (fucosyltransferase 3 (Lewis blood group))
- TMEM53 (transmembrane protein 53)
- NEMP1 (nuclear envelope integral membrane protein 1)
- PTGER4 (prostaglandin E receptor 4)
- NME8 (NME/NM23 family member 8)
- KLHL11 (kelch like family member 11)

Decreased expression (57):
PAFAH1B1, PREP, BORCS6, SART3, CHEK1, CELF3, ETV7, EFR3B, SRC, PAX6, PTGIR, PDZRN3, SLC15A1, MTERF4, RTL8A, LPCAT3, OAS2, EDNRA, SLC7A7, KRTAP5-9, KDELR2, PWP1, CA3, TGFB3, SMPD3,
S100A3, MYL10, GYG2, RPL27A, DVL3, FLRT3, IL36RN, CD47, LRRN3, RPS10, GPR45, DDX1, CCDC51, POLG, H2AJ, PLPPR4, FMNL1, PRSS3, SIPA1L1, BCAS1, RIPOR2, MIR600HG, ZC2HC1A, GDF5, ZNF415,
LY6G6C, PLA2G6, NDUFAF5, LINC02249, SIGLEC15, TBX6, MEF2C
